Organism: Mus musculus
Source: KnockTF
Method: differential expression after knockdown or knockout of a transcription factor or cofactor; direction is not given

Most changed genes, in the source's order (200):
Serpinb1c, Dpep3, Cyp4a12b, Slfnlnc, Slc25a21, Tuba3b, Hamp2, Asz1, Arhgef38, 3830403N18Rik, Tex19.1, Xlr, Rnf183, Cntn3, Slfn4, Taf7l, 1700018A04Rik, Pnma5, Gm9, Xlr3c, Dpep1, Tex19.2, Ly9, Dazl, Naip6,
Syce1, Mov10l1, Cldn6, Rhox6, Ifi47, Col22a1, Clec2g, Slc9b1, Mael, Nutm1, Rhox5, Ccnb1ip1, Atp1a3, Stab2, Cyp2c55, Clvs1, Nckap1l, Hormad1, Iigp1, Fkbp6, Timd4, Gabra4, Gucy2c, Lrp1b, Snx20,
Bglap3, Wdfy4, Vnn3, Foxh1, Slc25a31, Aspa, Strc, Spag16, Afp, Tmc2, Slc47a1, Pkd1l2, Gm13710, Ptpn7, Fcrlb, Akr1d1, Syt2, Klk14, Ppp1r27, Cdh19, Pdha2, Plekhs1, Adam28, Spn, Sema5b,
Ttc29, Tnfrsf26, Nos2, Efcab3, Rhox2d, Spink12, Mbl2, Lrrtm4, Rpl39l, Ptpn20, Gpat2, Ltf, Rhcg, Psg16, Itgal, Sectm1a, Myh4, Gimap6, Cd37, Wnt2, Csf2, Xlr4a, Xlr3a, Pglyrp1, 1700084J12Rik,
1700020N01Rik, Ankrd1, Cyp26a1, Gbp4, Prl2c3, Foxa2, Fut2b, Vmn2r104, Mzb1, Rnase12, Fbp2, Prl8a6, Akr1c12, Myh3, Adam5, Igsf23, Clstn3, Padi1, Gdap1, Cyct, G730013B05Rik, Cldn9, Apol7a, Prl2c2, Zfp1004,
Lcp1, Cxcl5, AI467606, Slfn3, Enthd1, Nlrp1a, Vmn1r43, Fabp4, Fgf3, Xlr4c, Cyp4f40, H2-Q7, Slc13a2, Ptgis, P2ry12, Nlrp4c, Serpinb9g, Oas1f, Tdrd12, Slc47a2, Nlrc5, Slc34a2, Lrrc66, Ifi44, Msln,
Kcne1, Nefm, Cryaa, Tmeff2, Csn3, Defb2, Spata31e5, Tmc3, Asb2, Mapk10, Apol9b, Pnliprp2, Vmn1r44, BC039966, Padi3, Scgb1a1, Myh7b, Col11a1, Sult6b1, Apobr, Ttll6, Cacna1i, Apol9a, Ttr, Gpr39,
Htra4, Gstp2, Tmem171, Kng2, 2310034O05Rik, Myl10, Ppbp, Tspan32, 1810008I18Rik, Stxbp5l, Ccrl2, Gm6878, Ptpn5, Lrrc26, H2-Aa, Saa3, Cxcl3, Actc1, St8sia1, Trcg1, Brsk2, Krt39, Cdh5, Usp17la, Clgn

Perturbed factor: Dnmt1 (DataSet_11_303)
